Drospirenone_SNU-423
Homo sapiens, Harmonizome dataset Tahoe Therapeutics Tahoe 100M Perturbation Atlas

Drospirenone perturbation in SNU-423 cell line (Tahoe Therapeutics)

Set type: drug perturbation
Association: gene-drug perturbation associations by differential expression of gene following drug perturbation
Measurement: gene expression by RNA-seq

Increased expression (100):
MYH9, COL6A3, EEF2, VEGFA, SOD2, NONO, HLA-B, IGFN1, IGFBP3, MSN, SFTPA2, TNIP1, HLA-A, DST, CEP250, ZMIZ1, ADM, MLPH, SMAD3, RPL3, HNRNPA1, FRMD4A, HIVEP2, SRRM2, LOC112694756,
EEF1G, TMSB4X, FTH1, EEF1A1, FLNA, SPARC, TNS3, ITGA3, APLP2, NUMA1, OPTN, MYOF, FTL, HLA-C, KCNMA1, EPAS1, IGF2R, COL5A1, ACTG1, APP, HDAC9, PPARD, B2M, BNIP3, SHB,
BHLHE40, HNRNPU, ITPR3, ACTN1, MACF1, YBX1, NCOR2, PCBP2, CALR, PFKP, RNF213, RPS6, CD59, RPL23, RBCK1, FLNB, BRD2, SLC2A1, PPP1R18, PPP1R15A, YBX3, CNOT12, KYNU, GRIN2A, CPNE1,
SPTAN1, TRIO, COL7A1, SMG1, STC2, SEPTIN9, TMSB10, ETS1, UBA1, PLEC, SET, SPTBN1, COL6A2, SUPT6H, RND3, FMNL2, AKAP12, RPS4X, USP9X, EIF4H, TGM2, AHDC1, ANKRD11, NDRG1, KIRREL1

Decreased expression (100):
- GAPDH (glyceraldehyde-3-phosphate dehydrogenase)
- HSPA5 (heat shock protein family A (Hsp70) member 5)
- CD44 (CD44 molecule (IN blood group))
- ITGB1 (integrin subunit beta 1)
- DCBLD2 (discoidin, CUB and LCCL domain containing 2)
- FN1 (fibronectin 1)
- TPT1 (tumor protein, translationally-controlled 1)
- IER3 (immediate early response 3)
- VIM (vimentin)
- NAMPT (nicotinamide phosphoribosyltransferase)
- PARP14 (poly(ADP-ribose) polymerase family member 14)
- IQCJ-SCHIP1 (IQCJ-SCHIP1 readthrough)
- ARL6IP1 (ARL6 interacting reticulophagy regulator 1)
- GBE1 (1,4-alpha-glucan branching enzyme 1)
- JMJD1C (jumonji domain containing 1C)
- MAP4 (microtubule associated protein 4)
- STAT1 (signal transducer and activator of transcription 1)
- HSP90B1 (heat shock protein 90 beta family member 1)
- RPS24 (ribosomal protein S24)
- PNRC1 (proline rich nuclear receptor coactivator 1)
- MXI1 (MAX interactor 1, dimerization protein)
- IFI16 (interferon gamma inducible protein 16)
- RTN4 (reticulon 4)
- KLF6 (KLF transcription factor 6)
- DEK (DEK proto-oncogene)
- IFIT3 (interferon induced protein with tetratricopeptide repeats 3)
- HIF1A (hypoxia inducible factor 1 subunit alpha)
- COL1A1 (collagen type I alpha 1 chain)
- TOP2A (DNA topoisomerase II alpha)
- CDCP1 (CUB domain containing protein 1)
- GNAS (GNAS complex locus)
- NUCKS1 (nuclear casein kinase and cyclin dependent kinase substrate 1)
- ACSL4 (acyl-CoA synthetase long chain family member 4)
- AP3B1 (adaptor related protein complex 3 subunit beta 1)
- LMAN1 (lectin, mannose binding 1)
- ITGA2 (integrin subunit alpha 2)
- CD2AP (CD2 associated protein)
- TFPI (tissue factor pathway inhibitor)
- ANKRD12 (ankyrin repeat domain 12)
- TMEM263 (transmembrane protein 263)
- IRF2BP2 (interferon regulatory factor 2 binding protein 2)
- SRGN (serglycin)
- TENT5A (terminal nucleotidyltransferase 5A)
- CENPF (centromere protein F)
- CASK (calcium/calmodulin dependent serine protein kinase)
- ANXA2 (annexin A2)
- SP100 (SP100 nuclear body protein)
- NIPBL (NIPBL cohesin loading factor)
- ANKHD1 (ankyrin repeat and KH domain containing 1)
- SMC4 (structural maintenance of chromosomes 4)
- ALCAM (activated leukocyte cell adhesion molecule)
- XRN1 (5'-3' exoribonuclease 1)
- ARID4B (AT-rich interaction domain 4B)
- ASPM (assembly factor for spindle microtubules)
- IL1RAPL1 (interleukin 1 receptor accessory protein like 1)
- PNISR (PNN interacting serine and arginine rich protein)
- FRMD5 (FERM domain containing 5)
- ARF4 (ARF GTPase 4)
- ZNFX1 (zinc finger NFX1-type containing 1)
- MKI67 (marker of proliferation Ki-67)
- PTK2 (protein tyrosine kinase 2)
- THBS1 (thrombospondin 1)
- KIF4A (kinesin family member 4A)
- NF1 (neurofibromin 1)
- EDIL3 (EGF like and discoidin domains 3)
- LCORL (ligand dependent nuclear receptor corepressor like)
- PRR11 (proline rich 11)
- RPS2 (ribosomal protein S2)
- OAS2 (2'-5'-oligoadenylate synthetase 2)
- SBF2 (SET binding factor 2)
- IFIH1 (interferon induced with helicase C domain 1)
- RRBP1 (ribosome binding protein 1)
- TAX1BP1 (Tax1 binding protein 1)
- RPL26 (ribosomal protein L26)
- MAPK8 (mitogen-activated protein kinase 8)
- TM4SF1 (transmembrane 4 L six family member 1)
- POLR2A (RNA polymerase II subunit A)
- TXNIP (thioredoxin interacting protein)
- ANLN (anillin, actin binding protein)
- ZNF292 (zinc finger protein 292)
- HSP90AA1 (heat shock protein 90 alpha family class A member 1)
- ZBTB20 (zinc finger and BTB domain containing 20)
- RBM39 (RNA binding motif protein 39)
- ENO1 (enolase 1)
- ZMYND8 (zinc finger MYND-type containing 8)
- OSMR (oncostatin M receptor)
- XAF1 (XIAP associated factor 1)
- SLF2 (SMC5/6 complex localization factor 2)
- TAS2R14 (taste 2 receptor member 14)
- TAPBP (TAP binding protein)
- PLOD2 (procollagen-lysine,2-oxoglutarate 5-dioxygenase 2)
- BRAF (B-Raf proto-oncogene, serine/threonine kinase)
- RPS12 (ribosomal protein S12)
- TM9SF3 (transmembrane 9 superfamily member 3)
- CANX (calnexin)
- CDC27 (cell division cycle 27)
- C6orf62 (chromosome 6 open reading frame 62)
- EIF2AK2 (eukaryotic translation initiation factor 2 alpha kinase 2)
- ANKIB1 (ankyrin repeat and IBR domain containing 1)
- PRELID2 (PRELI domain containing 2)
